Organism: Homo sapiens
Source: Enrichr library Sciplex Drug Perturbation Signatures 2025
Set type: genes differentially expressed after treatment with a drug or compound
Resource: https://jaspar.elixir.no/

Up-regulated or higher (500):
ABCB9, ABCD3, ABO, ACAD10, ACER3, ACTG1, ADAMTS14, ADAMTS6, ADARB1, ADCY8, ADD2, ADGRB3, ADGRL1, AFF1, AGMO, AGPAT4, AHCYL1, AHI1, AK1, AKT3, ALDH1A2, ANO10, ANXA11, ANXA4, APBA2,
APLP2, ARAP3, ARB2A, ARHGAP18, ARHGAP26, ARHGAP28, ARHGEF12, ARHGEF3, ARID5B, ARL8B, ARPC2, ARRB1, ASPM, ATP2B1, ATP6V1A, ATP6V1H, ATRN, BABAM2, BBS9, BCL2L1, BICD1, BMP2K, BSG, CA8, CALN1,
CAMK1D, CAMSAP2, CAMTA1, CASS4, CAVIN1, CBR4, CCDC14, CCDC192, CCNT1, CD44, CD47, CDC42BPA, CDCP1, CENPE, CEP152, CERS4, CERS6, CFAP161, CHAF1A, CHCHD2, CHML, CLASP1, CLCN3, CLSTN1, CLTCL1,
CLYBL, CMBL, CMIP, CMTM6, CNKSR3, CNNM2, CNOT10, COG5, COL1A1, COL26A1, COPB1, COPS2, COX4I1, COX7A2, CPE, CPOX, CR1L, CREB3L2, CREB5, CTDSPL, CTSB, CTSD, CTSH, CUL2, CYCS,
DAPK1, DCAF7, DDIT3, DDX50, DHTKD1, DIAPH1, DIAPH3, DLGAP3, DMD, DMXL2, DNAJC6, DNM1, DOCK9, DOP1B, DST, DTL, DYRK3, ECE1, EDEM3, EEF1A2, EEF2, EEIG2, EGF, EHBP1, EHMT2,
EIF2AK3, EIF3M, EIF4G3, ELOVL6, EML2, EMP2, ENO1, EPB41, EPB41L2, EPHB6, EPRS1, ERC1, ERP44, ERV3-1, EXOC3L2, EXOC6B, EXPH5, EXTL3, EZR, FAM178B, FAM184A, FAXDC2, FBXL2, FBXW11, FLNA,
FLT1, FLVCR1, FOXN3, FOXP1, FYB1, FYCO1, GAD1, GAK, GALM, GALNT1, GALNT10, GALNT6, GAPDH, GATA1, GATA2, GCC2, GFOD1, GFPT1, GIPC1, GLG1, GLO1, GMDS, GMPR, GOLGA4, GOLIM4,
GPAT3, GPBP1, GPC5, GPHN, GRB10, GRB2, GSE1, GYPE, HBA1, HBA2, HBE1, HBG1, HECTD1, HELZ, HIBADH, HILPDA, HIP1, HLA-E, HM13, HMMR, HOOK3, HS2ST1, HSP90B1, HSPA4L, HSPA5,
HSPG2, HYCC1, IARS1, IDE, IGF2BP2, IGF2R, IGFBP4, IL16, IL1R1, IL23R, IPO9, IQGAP2, ITGA2B, ITPR1, ITSN2, JAK1, JARID2, KAZN, KCMF1, KDM5B, KIF1B, KIF5A, KMT2C, KRT18, KRT19,
KRT8, KTN1, LAMP2, LARS1, LCOR, LDAH, LGR4, LIMK1, LIMK2, LMO2, LOC112694756, LRBA, LRRC4B, LTBP1, LUC7L3, LYZ, MAGI3, MAML3, MAN1A1, MANBA, MAP1B, MAPRE2, MAPT, MBOAT2, MCF2L2,
MECOM, MECP2, MED15, MEF2C, MEGF9, MELTF, MFGE8, MGST3, MICAL2, MIER1, MINDY3, MKI67, MMP12, MPG, MPP2, MRPL13, MRTFA, MTHFD2L, MYB, MYCBP2, MYO3B, NAPEPLD, NAV1, NCALD, NCAPD2,
NDC80, NDRG3, NDUFS1, NEK1, NES, NF1, NLK, NMU, NONO, NOSTRIN, NPRL3, NR3C2, NSMCE2, NT5C3A, NUCKS1, NUMB, NVL, OSBPL6, OSBPL8, PABPC1, PAK4, PARD3, PARD3B, PCMT1, PDCD2,
PDCD6IP, PDZD8, PFKP, PGPEP1, PHF21A, PICALM, PIK3CB, PITPNM2, PKM, PKN1, PLD3, PLEKHA8, POLH, POLK, PPARGC1B, PPM1E, PPM1G, PPP1R12A, PPP1R12B, PPP1R16B, PPP1R3A, PPP3CA, PRDX5, PRELID2, PRKAR2B,
PRKCA, PRKCB, PRKCSH, PRKN, PSMD13, PSMF1, PTGER3, PTK7, PTPN1, PTPRF, PTPRJ, QKI, QTMAN, RAB11FIP3, RAB27B, RAB29, RAB31, RABGAP1L, RAD9A, RAI14, RALA, RALGAPA2, RAP1A, RAP1B, RAP1GDS1,
RAPGEF2, RARS1, RASSF3, RB1CC1, RDH10, RELN, RGS20, RHCE, RHOQ, RIOK3, RNASET2, RNF138, ROCK2, RPL10A, RPL11, RPL13A, RPL19, RPL28, RPL32, RPL37, RPL4, RPL7, RPL7A, RPLP2, RPS11,
RPS18, RPS21, RPS28, RPS3, RPS6, RPS6KA3, RPS6KA5, RPS8, RREB1, RSRP1, RTN4, RUNX1, RYR1, SACK1A, SACK1D, SAMD5, SAMHD1, SASH1, SBF2, SCG3, SCLT1, SCN9A, SDF2L1, SEC22A, SERPINB6,
SESN2, SFTPA2, SH3BGRL3, SH3KBP1, SIK3, SIPA1L3, SKAP2, SLC10A7, SLC16A1, SLC22A23, SLC23A1, SLC25A37, SLC2A1, SLC31A1, SLC44A5, SLC6A4, SLC6A8, SLCO2B1, SMCHD1, SND1, SNX9, SORBS1, SORCS1, SOS1, SPC25,
SPTAN1, SPTB, SPTBN4, SQSTM1, SRGN, SSR1, ST6GAL1, STAU2, STMN1, STRBP, STT3B, SUGCT, TBCD, TBL1X, TEC, TENM1, TET3, TEX10, TEX15, THOC2, TIMP1, TMEM108, TMEM123, TMEM131, TMEM164,
TMEM184C, TMEM245, TMEM65, TMSB10, TNFRSF1B, TOP2A, TPCN1, TPM3, TRIM24, TRIM27, TSPAN5, TTBK2, TTC1, TTC3, TULP4, TUSC3, TXN2, UBAC1, UBB, UBE2B, UBE2D3, UBE2E2, UBE2L3, UBL4A, UBR3,
UEVLD, UGGT1, USO1, USP9X, VIM, VKORC1L1, VPS13C, VPS26A, VPS8, VSTM4, VWDE, WDFY2, WDR26, WHRN, XPR1, YES1, ZCCHC24, ZDHHC14, ZFPM1, ZKSCAN1, ZNF277, ZNF367, ZNF609, ZNF672, ZSWIM6

Down-regulated or lower (500):
AARS1, ABCC4, ABL1, ACACA, ACBD6, ACO2, ACSS2, ACTN4, ADGRV1, ADIPOR2, AGAP3, AGO3, AGPAT3, AKAP8L, AKAP9, ANK1, ANK3, ANKRD11, ANKRD17, ANKS3, ANO6, ARFGEF1, ARHGAP21, ARHGAP24, ARID1B,
ARID2, ARID4B, ARL15, ASCC3, ASH1L, ASH2L, ASPH, ATAD2B, ATAD3A, ATF5, ATF7IP, ATF7IP2, ATG13, ATP2A2, ATP2B4, ATP5F1B, ATRX, ATXN2, AVL9, BAZ2B, BCAS3, BCL2L13, BCR, BDP1, BIRC6,
BLM, BLVRB, BMAL2, BPTF, BRCA1, BRD4, BRIP1, BTBD1, CAB39, CAPZA1, CAPZB, CBFA2T3, CCAR1, CCDC47, CCNI, CCNT2, CCT4, CCT6A, CDC27, CDC42, CDC45, CDK13, CDK6, CDKAL1, CDR2,
CELF1, CENPC, CENPP, CEP350, CFAP20DC, CFH, CHD9, CLIC1, CLIC4, CLINT1, CLIP1, CLOCK, CMC4, CNOT1, COG7, CPEB3, CREBBP, CRKL, CSDE1, CSE1L, CTCF, CUX1, DCAF10, DCAKD, DDX1,
DDX17, DDX39B, DDX46, DENND1B, DIDO1, DIP2B, DNA2, DNAH8, DNAJC11, DNAJC5, DNAJC7, DNM2, DNMT1, DOCK11, DSCAM, DYNC1H1, DYNC2I1, E2F3, EARS2, ECPAS, EEA1, EEF1D, EGLN1, EIF2B3, EIF4B,
EIF4G1, ELOF1, ELOVL5, ENOSF1, ENSA, EP300, EPC2, ERBIN, ERCC6L2, ESRRB, ESYT1, F2RL3, FAM120A, FAM13B, FAM193A, FAM222B, FANCI, FANCL, FASN, FBXO28, FBXO34, FDFT1, FDPS, FGF13, FOXK2,
FUCA2, FUS, G3BP1, GATAD2A, GATAD2B, GATD1, GBE1, GGPS1, GNAQ, GNB1, GNL1, GNPDA1, GOLGA2, GPBP1L1, GPHRA, GSK3B, GTF2I, GTF2IRD2B, H3C4, HBG2, HDAC1, HIVEP1, HLCS, HMGCR, HMGCS1,
HNRNPA2B1, HPCAL1, HSF1, HSP90AA1, HSP90AB1, HSPD1, IGF2BP1, IGF2BP3, IMMP2L, IMMT, INO80, INSIG1, INTS4, INTS6, IPO11, IPO7, IQGAP1, IRAK1, ITCH, JAK2, JMJD1C, KANSL1, KAT6B, KDM4B, KIF14,
KIF18B, KIF20B, KIF2A, KLHDC10, KNTC1, KRIT1, LARP4, LDHB, LDLR, LETMD1, LIN28B, LMBR1, LONP2, LPIN1, LRIF1, LRRC8B, LTAP1, LUC7L, LYN, MACF1, MAML1, MAN1A2, MAP3K3, MAP3K4, MARCHF3,
MARCHF6, MASTL, MBNL1, MED13, MED13L, MEIS2, METTL15, METTL8, MFSD11, MFSD2B, MMAB, MMS22L, MPHOSPH10, MTCL2, MTHFD1L, MUSK, MVD, MYO16, MYO19, MZF1, N4BP2L2, NAA25, NACA, NAP1L4, NASP,
NBAS, NCAPG2, NCOA3, NCOR1, NETO2, NFATC3, NFE2L2, NGLY1, NIPBL, NMT1, NOL10, NOL9, NOP58, NPC1, NPLOC4, NPM1, NR2C2, NR6A1, NSD1, NSRP1, NUP153, NUP205, NUP214, NUP93, NUP98,
OCIAD1, OGA, OGDH, OPA3, P4HA1, P4HB, PACS1, PAICS, PARK7, PBRM1, PCDH9, PDCD11, PDE3B, PDE4D, PDE8A, PDS5A, PDSS2, PEX14, PFKFB3, PHACTR4, PHC3, PHKB, PHLPP1, PI4KB, PIF1,
PIK3CA, PIP4K2A, PIP5K1B, PITPNA, PLCB1, PLCD1, PLOD1, PNPT1, POM121C, PPIA, PPME1, PPP1R9B, PPP2R5C, PPP6R2, PRC1, PRKRIP1, PRPF40B, PRPF8, PRR16, PRRC2A, PRRC2B, PSMD5, PTPN12, PTPN4, PTPN7,
PUM1, PUS7, PXDN, QRICH1, R3HDM2, RANBP10, RAPGEF1, RBBP4, RBBP6, RBM15, RBM25, RBM39, RBM6, RCC1L, REEP3, RHBDD2, RHOA, RHOBTB3, RHOT1, RINT1, RNASE3, RNGTT, RPL7L1, RRM1, RRP1B,
RSBN1L, RUFY2, S100PBP, SAE1, SAMSN1, SCAF8, SCAI, SCARB1, SCD, SEL1L3, SEMA4B, SEPTIN9, SETD5, SETX, SF3A3, SF3B3, SGMS1, SHLD2, SLC1A5, SLC20A2, SLC25A13, SLC25A17, SLC25A21, SLC39A11, SLF2,
SMAP2, SMARCA4, SMARCC1, SMC1A, SMC4, SMC6, SMG6, SMURF1, SMYD3, SNRNP40, SNRPB, SNW1, SNX29, SON, SPATS2, SPG7, SPPL3, SPTBN1, SRBD1, SREBF2, SRRM1, SRRM2, SRSF11, SRSF4, SSBP2,
SSBP3, ST3GAL2, ST3GAL3, STAG2, STAT5A, STAT5B, STIP1, STK24, STK38, STK40, STXBP5, SUCLG2, SUSD1, SUZ12, TAF15, TANK, TAPBP, TASOR2, TBL1XR1, TCF12, TCF25, TFCP2, TFPI, TFRC, THRAP3,
TIAM2, TIMM17A, TIMM23, TMCC1, TMEM182, TMEM184B, TMEM87A, TMOD3, TNPO1, TNPO2, TNPO3, TNRC18, TOP3A, TPR, TPST2, TRAPPC10, TRAPPC9, TRIP12, TRMU, TRRAP, TSC22D2, TTC17, TTC28, TTC7B, TTF2,
TXLNA, TYK2, UBA2, UBAC2, UBAP2L, UBE2E1, UBE2G1, UBE2K, UBE2Q2, UBE3A, UBE3C, UBE4B, UBN2, UBR2, UBXN4, UGGT2, UIMC1, UNC13D, UPF3A, UQCC1, USP12, USP15, USP25, USP32, USP34,
VAC14, VPS13A, VPS13B, VPS53, VPS54, WDR33, WRN, WSB1, XIAP, XPO1, YARS1, YWHAE, ZBTB11, ZBTB44, ZBTB7A, ZC3HC1, ZCCHC7, ZEB2, ZFPM2, ZMYND8, ZNF518A, ZNF785, ZRANB2, ZZEF1, ZZZ3

Gene list: K562 ABEXINOSTAT 10NM 24H
